Organism: Homo sapiens
Source: Harmonizome dataset DeepCoverMOA Drug Mechanisms of Action
Set type: drug perturbation
Association: gene-small molecule associations by differential expression of gene following small molecule perturbation
Measurement: protein expression by mass spectrometry

High expression (100):
- ABHD2 (abhydrolase domain containing 2, acylglycerol lipase)
- MCL1 (MCL1 apoptosis regulator, BCL2 family member)
- SRD5A3 (steroid 5 alpha-reductase 3)
- TCIRG1 (T cell immune regulator 1, ATPase H+ transporting V0 subunit a3)
- SAYSD1 (SAYSVFN motif domain containing 1)
- FGFR1OP2 (FGFR1 oncogene partner 2)
- TTC8 (tetratricopeptide repeat domain 8)
- PLEKHN1 (pleckstrin homology domain containing N1)
- ALMS1 (ALMS1 centrosome and basal body associated protein)
- BID (BH3 interacting domain death agonist)
- TPM1 (tropomyosin 1)
- GPAT4 (glycerol-3-phosphate acyltransferase 4)
- UBE2G2 (ubiquitin conjugating enzyme E2 G2)
- RNF146 (ring finger protein 146)
- LENG9 (leukocyte receptor cluster member 9)
- UBE2B (ubiquitin conjugating enzyme E2 B)
- CCDC170 (coiled-coil domain containing 170)
- MED8 (mediator complex subunit 8)
- FNTB (farnesyltransferase, CAAX box, subunit beta)
- PSIP1 (PC4 and SRSF1 interacting protein 1)
- CRTC3 (CREB regulated transcription coactivator 3)
- EXT1 (exostosin glycosyltransferase 1)
- TASP1 (taspase 1)
- RETREG2 (reticulophagy regulator family member 2)
- FDFT1 (farnesyl-diphosphate farnesyltransferase 1)
- COMMD6 (COMM domain containing 6)
- HMGCR (3-hydroxy-3-methylglutaryl-CoA reductase)
- FAR1 (fatty acyl-CoA reductase 1)
- SETD5 (SET domain containing 5)
- PPM1L (protein phosphatase, Mg2+/Mn2+ dependent 1L)
- ORMDL1 (ORMDL sphingolipid biosynthesis regulator 1)
- PIH1D1 (PIH1 domain containing 1)
- CUTA (cutA divalent cation tolerance homolog)
- NDUFAB1 (NADH:ubiquinone oxidoreductase subunit AB1)
- PRELID1 (PRELI domain containing 1)
- MPV17L2 (MPV17 mitochondrial inner membrane protein like 2)
- TCP11L1 (t-complex 11 like 1)
- SGSH (N-sulfoglucosamine sulfohydrolase)
- GTF2A1 (general transcription factor IIA subunit 1)
- HERPUD1 (homocysteine inducible ER protein with ubiquitin like domain 1)
- TOPBP1 (DNA topoisomerase II binding protein 1)
- USP37 (ubiquitin specific peptidase 37)
- ADIRF (adipogenesis regulatory factor)
- HINT3 (histidine triad nucleotide binding protein 3)
- IFIH1 (interferon induced with helicase C domain 1)
- PGLS (6-phosphogluconolactonase)
- COL12A1 (collagen type XII alpha 1 chain)
- TSTD1 (thiosulfate sulfurtransferase like domain containing 1)
- MYCBP (MYC binding protein)
- AAGAB (alpha and gamma adaptin binding protein)
- SCYL3 (SCY1 like pseudokinase 3)
- COPZ1 (coat protein complex I subunit zeta 1)
- HMOX1 (heme oxygenase 1)
- TRAIP (TRAF interacting protein)
- FTL (ferritin light chain)
- MXRA7 (matrix remodeling associated 7)
- DCAKD (dephospho-CoA kinase domain containing)
- PJA1 (praja ring finger ubiquitin ligase 1)
- RTL8C (retrotransposon Gag like 8C)
- FOXJ2 (forkhead box J2)
- ZNF799 (zinc finger protein 799)
- PPP1R2B (PPP1R2 family member B)
- CRTC1 (CREB regulated transcription coactivator 1)
- ZNF618 (zinc finger protein 618)
- TESC (tescalcin)
- ALAS1 (5'-aminolevulinate synthase 1)
- SLC19A2 (solute carrier family 19 member 2)
- ZWINT (ZW10 interacting kinetochore protein)
- HGH1 (HGH1 cochaperone)
- SLC35A3 (solute carrier family 35 member A3)
- CTDNEP1 (CTD nuclear envelope phosphatase 1)
- KLK6 (kallikrein related peptidase 6)
- COPS4 (COP9 signalosome subunit 4)
- CCDC97 (coiled-coil domain containing 97)
- SMCR8 (SMCR8-C9orf72 complex subunit)
- IFIT3 (interferon induced protein with tetratricopeptide repeats 3)
- HEMK2 (HemK methyltransferase 2, ETF1 glutamine and histone H4 lysine)
- IGFBP2 (insulin like growth factor binding protein 2)
- MMACHC (metabolism of cobalamin associated C)
- ATXN7L3B (ataxin 7 like 3B)
- SEMA6B (semaphorin 6B)
- ARHGAP23 (Rho GTPase activating protein 23)
- PCBD1 (pterin-4 alpha-carbinolamine dehydratase 1)
- S100A2 (S100 calcium binding protein A2)
- STMN1 (stathmin 1)
- PHF12 (PHD finger protein 12)
- C6orf47 (chromosome 6 open reading frame 47)
- MACIR (macrophage immunometabolism regulator)
- VHL (von Hippel-Lindau tumor suppressor)
- CST6 (cystatin E/M)
- ABHD3 (abhydrolase domain containing 3, phospholipase)
- RFX5 (regulatory factor X5)
- RGS19 (regulator of G protein signaling 19)
- COPS8 (COP9 signalosome subunit 8)
- AAMDC (adipogenesis associated Mth938 domain containing)
- ADGRG1 (adhesion G protein-coupled receptor G1)
- BANF1 (barrier to autointegration nuclear assembly factor 1)
- C2orf42 (chromosome 2 open reading frame 42)
- ABAT (4-aminobutyrate aminotransferase)
- DCAF5 (DDB1 and CUL4 associated factor 5)

Low expression (99):
KMT2B, KSR2, GVINP1, ELAPOR2, ADCY9, PLIN2, SP110, SLC39A14, CMTM6, DAAM1, SLC25A26, TOMM40L, SLC41A3, TTC9C, ICOSLG, PNPLA2, CARD19, DGKH, FUNDC1, TROAP, TDRKH, TRERF1, SDCCAG8, NIPA1, ZNF275,
BTBD3, CCDC9B, ABHD5, LARGE2, CDA, PRKRIP1, MTCH2, PPTC7, TYSND1, MFSD6, UBE2W, CMC4, MAFF, SLC29A2, PDE6D, B3GALNT1, PARP9, UGCG, KLHDC2, ARHGDIB, ZNF483, SLC2A3, HSDL1, RNASEL, BDNF,
ACVR1B, TMEM14C, SAP30L, ZFP90, FBXO46, SGMS1, THEMIS2, ALG11, PPHLN1, AREL1, TNFRSF21, PRR36, TMLHE, MCFD2, OSBPL7, TGOLN2, ZNF440, TGDS, DNAH5, F3, TMEM11, GATD1, BDH1, FUNDC2, GEN1,
FAM199X, ACTBL2, GRHL1, RBM4B, TNFSF9, ARB2A, PMS1, PDE8A, CPA4, MTFR2, MISO1, MSL3, LDAF1, SAXO6, MTA1, PRMT6, KIAA0825, RNF145, PKD2, MRPL35, PTP4A2, H2AC18, ARL15, BBS4

Gene set: ko143
Link: https://pubchem.ncbi.nlm.nih.gov/compound/10322450
